Gene list: Citalopram (hydrobromide)_H4
Species: Homo sapiens
Database: Harmonizome dataset Tahoe Therapeutics Tahoe 100M Perturbation Atlas
Description: Citalopram (hydrobromide) perturbation in H4 cell line (Tahoe Therapeutics)
Set type: drug perturbation
Association: gene-drug perturbation associations by differential expression of gene following drug perturbation
Measurement: gene expression by RNA-seq

Increased expression (100):
COL6A3, FNDC3B, MAP4K4, MACF1, ITGA2, DST, EXT1, SMAD3, NDRG1, IGF2BP3, SBF2, DGKD, CALD1, ASPH, ANKRD17, WWTR1, OSMR, TTC3, TEAD1, DOCK5, HDAC9, MYH9, HUWE1, AVL9, VMP1,
HDLBP, NF1, MBD5, ZBTB20, CANX, ATP13A3, ANTXR2, ATXN1, SEC24D, STC1, TNNC1, CXCL8, KLF7, CLTC, BBS9, ANKRD11, RASA2, HNRNPA2B1, GBE1, CD44, RTN4, PALM2AKAP2, EGFR, GLIS3, MGAT5,
GOLGB1, MICAL2, GOLGA4, SPRED2, PTPN14, KYNU, SCFD2, ZCCHC7, SNX13, SLC7A11, ATM, COL5A1, MAST4, MDM2, COG5, CD59, TRIO, METTL15, TMEM39A, UTY, SAMD4A, KPNA4, CORO1C, SMURF2, PTPN12,
NPC1, ERBIN, HELZ, RERE, LPP, TFPI, BRIP1, TRIP12, BNIP3L, AKAP12, VEGFC, HSP90AB1, ZEB1, AKAP9, STK17A, ANO6, ZFC3H1, ANKRD36, BIRC6, SEC31A, RFX8, PHF3, VPS13B, AHNAK, USP9Y

Decreased expression (100):
GAPDH, FTL, TMSB10, HSP90B1, MT2A, PTMA, VIM, HLA-B, HSPA5, B2M, TGFBI, IGFBP3, RPS8, FN1, RPL37A, RPS6, RPL35A, TPT1, RPL28, HILPDA, HLA-A, RPLP1, RPL31, ENO2, RPL19,
PKM, WSB1, RPL23, IGF2, RPS13, ADM, ACTG1, RPL9, CALR, P4HB, NUCKS1, POTEF, RPS19, RPS11, ZC3HAV1, GNAS, RPLP2, RPS27A, RPL34, HIP1, TIMP3, S100A9, RPS3, RPS23, S100A6,
RPL12, SPARC, SEPTIN7, CHCHD2, GRB10, RPS12, PDIA3, TPM4, S100A10, RPL11, LDHA, RPS25, TIMP1, EGR1, RPLP0, RPS27, LOC102724023, HSP90AA1, SERPINE1, ENO1, RPS14, RPS29, EIF1, SQSTM1, RPS16,
LOX, SEC61G, TSC22D3, RPS20, GNPDA1, RPS5, CYP1B1, CTSD, ISG15, TOP2A, FTH1, TPI1, IER3, VDAC1, ANXA2, TOMM7, RPS17, IFIT3, YWHAB, RPS21, UBA52, RPL17-C18orf32, RPL32, SERPINE2, RPS24
